Organism: Homo sapiens
Source: Enrichr library LINCS L1000 CRISPR KO Consensus Sigs
Set type: genes differentially expressed after knockdown, knockout, mutation or overexpression of the named gene
Resource: https://maayanlab.cloud/sigcom-lincs/#/Download

Up-regulated or higher (245):
AHR, AKR1C2, HGSNAT, PLN, CYP1B1, GNE, IFT57, COCH, GLUL, ELP1, KIF20A, CIT, RTF1, MEIS2, SAA4, TFPI, PPM1H, PPM1B, NBL1, NR2F1, ELN, MYH11, TRAPPC3, NAV2, CKM,
COL14A1, ACSL5, EFEMP1, TRIP13, OIP5, SFTPD, FCER1G, NCAPD3, JCHAIN, MSLN, PPP1R3C, PLBD1, NMU, ITGBL1, GIMAP6, LGR5, NIPSNAP2, SRPRA, PDE4A, ANGEL2, DHRS2, SFTPB, ALDH1A1, MNAT1, C3,
PDLIM3, EIF1AY, HLA-DQA1, AKR1C1, PPP4R1, TSPYL1, TPPP3, MPHOSPH9, MFAP4, TSPYL4, PAFAH1B1, CEACAM5, SMAD7, STC1, DPYD, FBLN1, KIF14, TPSAB1, SIRT3, NPC2, CEP70, AKR1C3, BTG2, ARG2, PLS3,
FHL1, BAG2, LAMP2, DNMBP, CPM, NINJ2, S100A4, INPP5A, GLS, SPINK1, DUOX2, MRGBP, ADGRL2, MAGED1, APLP2, NUP107, WFDC2, LIMCH1, RERE, ALB, PCP4, LAPTM4B, CFB, ALOX5, SKP2,
TGM2, RBP4, CHI3L1, CCP110, ACAD8, IMPA2, STK38L, CACNA2D2, MBIP, STK26, AXL, FRY, MECOM, PLAC8, DAPK1, SERPINF1, CSGALNACT1, PGC, KCTD14, APOD, MGP, COBLL1, SMCHD1, SC5D, NDNF,
PMEPA1, LRIG1, ATP2A2, KLHL41, NELL2, CD302, CTSE, TIMP1, TGFBR3, SFTPC, HMGN3, MAGEF1, ANP32A, PTP4A2, HLF, TNNC1, A2M, FGG, PLEKHB1, SVIL, MMP7, MAOA, ATAD2, BIN1, NELFCD,
TPSB2, GNAS, SFRP4, LSM5, CCR2, MET, CDC7, CYP4B1, GATA2, NKX2-1, ACAA1, SLC35E3, NOTCH2, KYNU, CPB1, SLIT2, CELF2, YTHDF1, TSPYL5, SYNM, SLC19A2, C1RL, IGFBP1, CRTC3, DHCR24,
KDM5D, SFTPA2, ASPN, CTSH, TMPRSS2, PTGIS, ALDH1A2, MDFIC, PRKCA, CD320, ACTA1, PKIA, MYO5C, MTRR, SQLE, TGOLN2, DMBT1, RNF41, DPYSL3, ATP1A2, SCGB1A1, HNRNPUL1, LMO3, CES1, TSPAN8,
C4BPA, EMP2, HS2ST1, APPL1, IVD, CFI, CCN2, MPZL2, SUB1, NPY, FAM171A1, PLA2G2A, DLC1, HOXA5, ZNF106, PDGFC, KANK2, LEF1, NUP160, CHRDL1, CASP10, YBX3, REV1, FADS1, POLR2L,
CHD7, OLFM4, MS4A4A, TM4SF1, PLS1, ZBTB18, PRR16, PPL, GPD1L, BMI1, TXNDC9, ATP6V0E2, ID1, DES, RPS4Y1, PMP22, TNNC2, PRKDC, S100A2, EPHX1

Down-regulated or lower (243):
ABCG2, ABHD5, ACKR3, ACOT7, ADAM12, ADM, AHSP, AK4, AKAP12, ALAS2, ANO10, AOC1, AREG, ARG1, ASS1, ATF3, ATG3, ATOX1, ATP2A3, BAMBI, BBOX1, BCL2A1, BTG1, BUD31, CA12,
CA2, CALD1, CALML5, CAMK2N1, CD36, CD58, CD83, CDK14, CDKN1A, CEACAM1, CELSR2, CFDP1, CHGB, CHMP5, CIAO3, CKS2, CLC, CLDN7, CLDN8, CLTB, CLU, CNTN1, COL7A1, COLEC11, CORO1C,
CREM, CRK, CST7, CSTA, CTSG, CUTA, CXCL12, CXCL13, CXCL8, DAXX, DDX60, DEFA4, DMTF1, DNAJB9, DNAJC12, DNASE1L3, DUSP5, EDN1, EIF2S3, EIF3G, EIF4EBP1, EIF5A, ENOPH1, EPHA1, ERAP2,
ERP44, ETFB, ETHE1, F2R, F2RL1, FMO1, FSCN1, FTH1, GAL, GALNT3, GALNT6, GBA3, GCH1, GJA1, GPR137B, GPR37, GRB7, GSDMB, GSTZ1, GTF2H3, GUK1, GYPC, HAL, HBD, HERC5,
HERC6, HILPDA, HMGCS2, HNRNPL, HOMER3, HSD11B2, HSPA2, HSPB1, IER2, IER5, IFI27, IFI44, IFI44L, IFI6, IFIH1, IFIT1, IFIT3, IFT20, IGFBP2, IGFBP4, IL1RN, INHBB, IRF7, ISG15, ISG20,
ITGB4, ITM2C, IVNS1ABP, JUNB, KLF6, KLK5, KRT23, L1CAM, LASP1, LIMA1, LRRN3, MAP1LC3B, MAP7, MAPT, MARCKS, MARCKSL1, MCUR1, MGLL, MGST3, MMD, MMP9, MPO, MREG, MUC2, MVP,
MX1, MXI1, NAB1, NDUFB5, NLRP2, NPIPB3, NQO2, NRCAM, NT5E, OGA, PALLD, PCK1, PCNA, PEG3, PF4, PHLDA1, PLA2G4C, PLEK, PLK1, PPBP, PRG2, PRKACB, PSMB9, PTHLH, PTP4A1,
PTPRZ1, RAB11FIP1, RCAN1, REX1BD, RGS10, RGS3, RMND1, RNF125, RRAGD, RSAD2, RTN2, S100A14, S100A7, S100A9, S100P, SAT1, SCAND1, SCGB1D2, SCGB2A2, SH3YL1, SLC12A2, SLC17A5, SLC1A1, SLC25A46, SLC26A3,
SLC2A1, SLC4A1, SLC6A8, SP110, SPATA2L, SPINK2, SPINT2, SSR3, STAR, STK10, STOM, STX7, STX8, SURF1, TESK1, TEX10, TFF1, TFRC, THBS2, THY1, TIMM9, TKTL1, TPM4, TRIB3, TRIM16,
TSC22D1, TSPAN13, TUBB2A, TXNIP, UBE2L6, UFM1, UGCG, UGT2B15, VCAM1, VNN2, WIPI1, YPEL5, ZMAT3, ZNF331, ZNF586, ZNF83, ZNHIT1, ZYX

Gene set: CDK17
